Organism: Homo sapiens
Source: MSigDB 2026.2.Hs, computational perturbation signatures

Members (50):
ADPRM ARHGEF6 BCL2 BLOC1S6 CCDC136 CCDC171 DACT3 DHX33 DTNBP1 DVL2 DYRK1A EBF1 EEF2 EPM2A GNG7 HDHD2 HMG20A INTS9 ITGA4 KAT7 LONRF1 MAP2K5 ME2 MTR NT5M
NUDT3 PDXP PIAS2 PLEKHO1 PXK RNF122 SPMIP4 ST3GAL3 STRADA SYNGAP1 SYNGR1 TERF2IP TMEM268 TNKS TOP2B VAMP2 WDR7 ZEB2 ZMYM4 ZNF549 ZNF559 ZNF569 ZNF671 ZNF689 ZNF70

Gene set: GENES_CORRELATED_WITH_AURKB_DEPENDENCY
Genes correlated with the sensitivity to CRISPR knockdown of gene AURKB. The procedure to generate this gene set is as follows: we began by generating a CRISPR sensitivity vector using the negative relative cell viability readouts from the DepMap CRISPR screen (release 25Q3, Broad Institute) for gene AURKB. We aligned this dependency data with DepMap global mRNA expression data (CCLE mRNA, release 25Q3), retaining only the 1,106 cell lines present in both datasets. The overlapping samples were randomly partitioned into a Training Set (66%) and a Test Set (34%). Using an information-theoretic association metric, we quantified the association between the CRISPR dependency target and the mRNA expression of every gene in the training set. This process ranked genes based on how closely their expression aligned with the specific gene AURKB CRISPR dependency. Subsequently, we performed a gene set optimization procedure. Using varying numbers of the top-ranked genes we constructed candidate gene signatures. We then computed the association of their ssGSEA-derived enrichment scores against the CRISPR target, and identified the gene set size that maximized the association score in the training data. This procedure defined the final genetic perturbation-based gene set for gene AURKB. Finally, we validated the gene set against the target in the test set to ensure it exceeded a minimum association threshold (0.20).
